Organism: Mus musculus
Source: KnockTF
Method: differential expression after knockdown or knockout of a transcription factor or cofactor; direction is not given

Most changed genes, in the source's order (500):
Il12b, Ccl22, Csf2, Cxcl10, Sfrp2, Dio3, Il1b, Agt, Cxcl11, Apol7c, Cxcl3, Lad1, Mrgprf, Ifi205, Rcan2, Cd248, Gzme, Col11a1, Slco2b1, Kif21a, Efemp1, Csf3, Ctse, Medag, Ogn,
Gfi1, Cxcl1, Ly6c1, Syt13, Dkk3, Tmem200a, Nkd2, Stc1, H2-M2, Sncg, Fgf10, Capn11, Col3a1, Zfp819, Adamtsl3, Col6a2, Mme, Ano3, Ccl24, Ehf, Sh3rf3, Col6a1, Il1a, Gbp5, Dpep1,
Adamts5, Sertad4, Fbxl7, Pdk4, Sfrp1, Rspo2, Cxcl2, Tinagl1, Clca1, Grin3a, Sytl5, Dclk1, Svep1, Mgp, Pdgfra, Col1a1, Alpl, Crlf1, Kif26b, Gpr84, Bdnf, Syt17, Abat, Pcolce, Notch3,
Rgs17, Ddah1, Aldh1a2, Pcsk9, Cldn1, Prrx2, Prss23, Ptgfr, Klrk1, Col10a1, Pitx1, Daam2, Il6, Clca2, Gas1, Fst, Fhl2, Pak3, Cd69, Anks1b, Prr5, Emx2os, Col5a1, Itga11, Cacna1c,
Nos2, Lrrc32, Serping1, Col6a3, Foxc1, Slc7a13, Adam5, Bicc1, S100a16, Ms4a4d, Itih2, Slc6a4, Plin4, Gulp1, Dnm3os, Sod3, Rnf152, Kcnk2, Srsf12, Fndc4, Tcf7l1, Ank3, Gdnf, Hdx, Col8a1,
Cxcl12, Col2a1, Srpx2, Mgat3, Lepr, Ptk7, Sparc, Loxl1, Itgb8, Foxp2, Tead4, Gpld1, Foxd1, Slc38a4, Adam23, Col1a2, Ltbp1, Hdc, Podnl1, Fzd2, Has2, Ar, Kbtbd11, Ephb4, Zfhx4,
Zfp423, Pknox2, Il20ra, Prkd1, Plce1, Col16a1, Islr, Zmynd10, Trib2, Asb10, Col5a2, Cacng7, Hoxc11, Timd4, Nox1, Runx1t1, Adamts2, Usp13, Emcn, Ccdc85a, Cxadr, Tnxb, Mir5107, Arxes2, Thbs2,
Il34, Lgr6, Sp7, Bgn, Prickle2, Lrrn3, Cxcl5, Fgf7, Cdc42ep1, Ptgs2, Kirrel1, Cyp26b1, Magee2, Lurap1l, Clec4e, Treml4, Mmp23, Mir339, Ppm1n, Gdf11, Cd207, Olr1, Lpin3, Col24a1, Ret,
Lrrc23, Wif1, Zpbp2, Galnt18, Mmp16, Hoxa11, Tnf, Pcolce2, Ntn4, Pdgfd, Cdh13, Esm1, Rtn4rl1, Mefv, Mn1, Fkbp10, Slc16a12, Serpinh1, S1pr3, Fat1, Cdc42ep2, Cox4i2, Stmn2, Il12a, Arsj,
Npm3-ps1, Vmn1r43, Sobp, Pawr, Apob, Pde9a, Col12a1, Ebf1, Slc2a10, Gprin3, Coxfa4l2, Hpgd, Gpr55, Fmod, Trem3, Larp6, Tead3, Tspan6, Nxpe5, Chst2, Igsf10, Nrg1, Rem1, Cdc42ep5, Amotl2,
Sgcd, Hoxc9, Lta, Gykl1, Dlg5, H19, Mrc2, Shisa3, Mmp2, Fgfr2, Rbms3, Ednra, Arhgap44, Zfp57, Parva, Irx3, Fbln1, Igfbp7, Tbx15, Gnao1, Ptprf, Wnt5a, F13a1, Pdgfrb, Sphk1,
Twist2, Ift70a2, Ovol2, Efna4, Gjb3, Angptl7, Msi1, Rgs9bp, Ndn, Nox4, Btbd17, Rps6kl1, Asb11, Slco2a1, Adcy6, Thbs1, Gpx8, Fn3k, Aqp1, Irs1, Npr2, Prss41, Gpc6, Prrx1, Grb14,
Tmem53, Tbx18, Csmd1, Masp1, Yap1, Nacad, Smo, Il27, Serpinf1, Aldh3a1, Hoxc6, Alx4, Hspg2, Rspo3, Cyp1b1, Pcdh1, Mpdz, Sulf1, Evc2, Eml1, Slc4a4, Aebp1, Adamts4, Rgs4, Abcb11,
Hoxd8, Rhbdl2, Dlx6, Klrb1f, Tead2, Tll1, Naalad2, Slc47a1, Alox12, Sox9, Trim38, Rarb, Gtsf1, Rbp4, Dzip1l, Mark1, Stpg1, Adamts12, Steap2, Zfpm2, Nfatc4, Arhgap42, Gbp4, Inhbb, Ptpn14,
Cald1, Ehd2, Glt28d2, Mfap2, Elfn1, Krt19, Rnase10, Tnfrsf11b, Nrep, Rai2, Samd4, Ifnb1, Akr1c14, Cpa6, Igdcc4, Hmgcll1, Id4, Serpina3f, Pappa, Rab27b, Gprc5c, Dlc1, Cd40, Pde1a, Hs3st3a1,
Loxl4, Lhfp, Cxcl9, Sfrp4, Atoh8, Phldb2, Ier5l, A1cf, Ddr2, Myl9, Vasn, Nfib, Lypd6b, Cxxc4, Frmd3, Kncn, Hs3st1, Pde6b, Papolb, Mir706, Rgma, Lrrc36, Pygo1, Enpp3, Gstt4,
Npc1l1, Kcnf1, Zfp641, Popdc2, Mrap, Ttll2, Pxt1, Ddr1, Slc25a41, Dtna, Cxxc5, Pcdhb6, Pde4b, Clip3, Thsd4, Steap1, Dennd3, Loxl2, Lama2, Tvp23a, Vgll3, Ccdc8, Ptchd4, Nnmt, Klhl13,
Fmo1, Ccdc80, Fstl1, Ccl8, Plxdc2, Kcng3, Armcx4, Nmnat2, Spta1, Kdelr3, P4ha3, Ffar2, Hoxa6, Klra4, Sh2d4a, Mylk3, Tpd52l1, Mxra7, Ccdc68, Slit2, Icam1, Twist1, Snai1, Nptx1, Evc,
Rcn3, Epha3, Edn1, Ccr9, Mmp3, Mmp14, Tarm1, Asb4, Klc3, Rnf122, Mxra8, Lifr, Grem1, Nsg1, Tgtp1, Sema3a, Tspan12, Rhobtb3, Erbb2, Pxdn, Robo1, Enpp2, Glis2, Hoxa10, Rsad2,
Il18r1, Prkag3, Col4a4, Lmod1, Selp, Prox1, Snord90, Pamr1, Jph2, Ptgis, Slc26a7, Pm20d2, Slfnl1, Mir700, Dtx1, Fkbp6, Ankrd61, Calcr, Ptprz1, Flnc, Rpl34-ps1, C1rb, Nr2f2, Trim72, Calb2

Perturbed factor: Mkl1 (DataSet_11_294)
